# BRD-K45904718

Organism: Homo sapiens
Source: Harmonizome dataset LINCS L1000 CMAP Chemical Perturbation Consensus Signatures
Set type: small molecule perturbation
Association: gene-small molecule associations by differential expression of gene following small molecule perturbation
Measurement: gene expression by L1000 assay

Increased expression (229):
MFNG, SERPINB9, ZBTB24, EPHB4, FOXH1, POU5F1P3, POU2F1, BTF3, TNFSF11, ACTL6B, RPL29, CLDN6, PABPC3, CDH12, EZR, POU5F1B, RACK1, CHD7, RGR, SPTBN5, TAS2R7, TAPBP, MMS19, CNTN6, LRP2,
MBOAT7, KL, EEF2, MCCC2, TNIK, LOC202181, NACA, WNT10B, DNAH2, GBA3, HSPD1, SLC75A1, CDH6, CNDP2, SPTAN1, MMP24, RUNX1T1, MDN1, TPI1, HNRNPAB, TUBB4B, SLC29A3, TYRP1, FTO, SAP30L-AS1,
AP3B2, NOP53, APEH, GNRH1, TRAPPC10, PDZK1, SLC22A2, CUBN, FAM174B, B3GNT4, RPS2, HNRNPU, IVL, NECTIN1, GFRA3, KCNMB3, IL33R, GABRG3, GPR143, CIT, PRKX, RPL13, LRAT, ACVRL1, RPN2,
PIP4K2A, KDELR1, VDAC1, PRMT2, SLC47A1, SH3BP4, TAF6L, SLC25A42, RBCK1, PALMD, RPS20, FBXW10B, TUBB3, RPL37, SRM, RPL13P5, PCDHB1, GIGYF2, PFAS, ACSBG1, KCNK12, LORICRIN, KRT2, BICRA, CYP26A1,
FOXD3, MICAL1, DNMT3B, NRL, RPL6, EIF5A, ACADL, PMEL, TMEFF1, MAP4K1, SCN8A, MYH10, RPL18, PLAG1, HSPB1, OCRL, PTCH1, NRCAM, ABCB4, ANO2, CARD8, ITSN1, ERICH1, SLC2A9, IL12RB2,
PRRC2B, APOE, SFTPD, HIGD2A, PCDH8, COL5A3, GPR50, FUT7, SLC2A10, OCA2, IKZF3, MDFIC, PPP1R16B, CDHR1, FRMPD1, CD74, S100A11, PABPC1, CNR1, MAPRE2, RPS29, PYCARD, SLC15A3, TGFB1, ABCA1,
MC4R, PNMA2, ZIC3, PITPNA, CELSR1, TRAK1, RPL11, PARP4, LARP1, TNK1, ALDH3B2, SLAMF1, TNFRSF21, SHMT1, INA, PLK2, SACS, AKR1B1, FKBP1B, RPA4, KRT1, NAA16, CCNA1, RAB3B, PRICKLE3,
TAC1, AFF2, CDKL5, ZNF682, GLDC, RPSA, KCNAB3, NCDN, PTEN, SLC17A3, STARD13, LPAR3, H2BC3, TP53, RUNX3, SLC38A1, RPL23AP32, ALPL, TRPM1, BTBD18, RGS12, JAK3, RPL3, AJAP1, NPAP1,
ATIC, ATP5MC2, RNPEP, DCHS1, FASN, GCM1, CELSR2, ACLY, EOGT, PTENP1, ITIH5, MC1R, HELLS, CELF2, NKAIN1, ASPHD1, FOXN3, NPHS1, CLEC16A, MAST4, FAM222B, PNOC, FAM193A, HTR1A, QPCTL,
ARHGDIA, WHRN, FKBP11, PGS1

Decreased expression (219):
RPS15A CXCL3 CDK1 NENF UNC5C ENOX2 TMCO1 SNX2 STMN1 PYCR1 CTBS RPS21 FPR1 FAM162A G0S2 GMFG NR0B1 POLR1F PROX1 ACTR10 FRG1 COPS4 RAMP1 RAG1 ICA1
FDFT1 ARL4A ATP5F1E SNAPC1 PSMC6 C5AR1 ECM2 NLRP3 COPS3 POP4 ADAM9 RAE1 C1D HPF1 TINF2 HOXD11 MYOM1 IL1A AQP9 TCF4 HOXD10 RBX1 NDUFA6 FNTA CLEC7A
HSD17B11 HOXD9 UFSP2 MTHFD2L SLC11A1 PSMA6 VDAC3 KLF3-AS1 NSUN3 FAM8A1 C3AR1 PIWIL1 INTS12 RFC4 POLR2G EMILIN1 THAP1 GLRX CCDC15 GMFB ASH2L CXCL2 ZNF226 EEF1AKMT3 COX17
WTAP IFT56 VEGFC FGF7 CXCL13 NKX2-2 TEX30 STAMBP CCL7 DTWD1 SMARCD3 UBE2E1 MLF1 COL1A2 PRRX1 RNF13 TRAPPC3 ITGAE TRIM23 PHOX2B BCL2A1 HMGB2 PPP2R3C MS4A5 B3GALT2
MMUT COXFA4 B4GALT4 EYA1 FAM32A ATP1B1 MED8 SLC25A17 GOLGA7 KLHL27 SLC18A3 PPP1CB SAP30 HS3ST1 ITGB3BP GYPB PTS GALNT11 CEP63 SPATA6L COMMD3 ZNF155 TBL2 STX8 UTP11
LY96 BTN2A2 SASH3 BTN2A1 PRPF18 LSAMP IGSF6 ENY2 SEC23A ZMYM6 DERA CHMP2B BTBD1 TIPRL RAB25 COL11A1 VEGFA YJU2B SEC22A SPEG POM121L9P CYTH3 POLR2C RNF11 MRPL40
RWDD1 DUSP26 ANXA7 DPT RNF141 MYLK RPA3 CR1 CRYGB RNF7 CRBN CHIC2 CKMT2 EPCAM FERRY3 FRK TMEM134 NGLY1 LSM1 SOD2 KAT6A E2F6 GPN1 ADA UTP14A
MTMR6 TMOD1 SETMAR TENT5C NXF3 FCGR2A CEACAM7 ERO1A KLHL7 TM2D1 MED21 TLR1 PIGK CIAO2B GSTM4 NGDN NDP PID1 ZCCHC10 LRRC15 CEL PDK1 SLC35B1 COL15A1 SNAI2
SNX6 KATNBL1 GRHPR PUS3 TERF2IP KCTD20 PPP1R2 TASP1 PDGFC ZNF552 LLGL2 PSMA4 GNA12 RBMX2 GDAP2 CKS1B IL1B BDKRB1 PARP16
